Organism: Homo sapiens
Source: Harmonizome dataset LINCS L1000 CMAP Signatures of Differentially Expressed Genes for Small Molecules
Set type: small molecule perturbation
Association: gene-small molecule associations by differential expression of gene following small molecule perturbation
Measurement: gene expression by L1000 assay

Increased expression (104):
SFN PTX3 MAP7 MT1HL1 TPD52 AKR1C2 SLC3A2 HCAR3 SERPINA3 ZBTB16 GABPB1 MMP7 TNFRSF21 DDIT3 SLC1A4 IGKV4-1 DIO2 FOXC1 MT1F BTG1 MT1G STEAP1 RND3 ASNS 1060P11.3
UFM1 IGF1R AKR1C3 TM4SF1 IER5 CLEC2B SLC7A1 HMOX1 DNAJB1 CHGB AQP3 NRCAM NQO1 GCLM CHIC2 CD9 FOSL1 UCHL1 NEFH BAG3 MT1E SERPINE1 CTH BUD31 H1-2
MT1H DDIT4 IL7R MBNL2 AZGP1 EPAS1 SPEN MTHFD2 H2BC8 COL6A1 TXNRD1 IGLJ3 PDLIM5 ANKRD12 ITGBL1 SLC38A1 ABCC4 IL1R2 HTATIP2 WASL PSAT1 DNAJB4 H2BC4 AKR1B10 SOWAHC
ISG20 RHOF SLC7A11 ADM HSPH1 PRNP ATF4 TACC2 IFRD1 RGS10 IGHM IGF2BP3 HSPD1 LAMP1 MT1X AKR1C1 IRS2 ABHD3 SPINK1 MT1M HSPA1A NIBAN1 HSPA6 CD24 GNAS
CXCL8 TRIB3 JUN G6PD

Decreased expression (38):
ANXA6 AP2M1 AP5M1 CA12 CCND1 CDC20 CDH6 CHRDL1 CHST12 COG2 CTSC CXCL12 GINS1 GPRC5B GPX3 HMGN3 IFITM2 IL33 KCTD12 KIF20A LAP3 MAGEA3 MAGEA6 PARP2 POLE2
PRDX2 PSMD2 PXDN SELENBP1 SERPINB9 SPARC SPON1 TFF1 TFF3 TIMM9 TNS1 TSPAN12 WT1

Gene set: BRD-K99530743_NCGC00242340-01_HEPG2_6.0_h_10.0_um
